Organism: Homo sapiens
Source: Harmonizome dataset Tahoe Therapeutics Tahoe 100M Perturbation Atlas
Set type: drug perturbation
Association: gene-drug perturbation associations by differential expression of gene following drug perturbation
Measurement: gene expression by RNA-seq

Increased expression (100):
- LPIN1 (lipin 1)
- HELZ (helicase with zinc finger)
- FAM13A (family with sequence similarity 13 member A)
- TRIO (trio Rho guanine nucleotide exchange factor)
- SPTBN1 (spectrin beta, non-erythrocytic 1)
- ZMIZ1 (zinc finger MIZ-type containing 1)
- FNDC3B (fibronectin type III domain containing 3B)
- GBE1 (1,4-alpha-glucan branching enzyme 1)
- DST (dystonin)
- MYH9 (myosin heavy chain 9)
- DSCAM (DS cell adhesion molecule)
- KDM3A (lysine demethylase 3A)
- SEPTIN9 (septin 9)
- EEF2 (eukaryotic translation elongation factor 2)
- ITPRID2 (ITPR interacting domain containing 2)
- VEGFA (vascular endothelial growth factor A)
- CDH10 (cadherin 10)
- ACSL3 (acyl-CoA synthetase long chain family member 3)
- NAMPT (nicotinamide phosphoribosyltransferase)
- WAC (WW domain containing adaptor with coiled-coil)
- UBR5 (ubiquitin protein ligase E3 component n-recognin 5)
- SLC6A6 (solute carrier family 6 member 6)
- LUC7L3 (LUC7 like 3 pre-mRNA splicing factor)
- SMAD3 (SMAD family member 3)
- ZFAND3 (zinc finger AN1-type containing 3)
- MEF2A (myocyte enhancer factor 2A)
- CASC3 (CASC3 exon junction complex subunit)
- MAP3K1 (mitogen-activated protein kinase kinase kinase 1)
- YEATS2 (YEATS domain containing 2)
- ADGRG6 (adhesion G protein-coupled receptor G6)
- GULP1 (GULP PTB domain containing engulfment adaptor 1)
- ADARB1 (adenosine deaminase RNA specific B1)
- SOS1 (SOS Ras/Rac guanine nucleotide exchange factor 1)
- SSBP3 (single stranded DNA binding protein 3)
- HNRNPH1 (heterogeneous nuclear ribonucleoprotein H1)
- EEF1A1 (eukaryotic translation elongation factor 1 alpha 1)
- HIVEP2 (HIVEP zinc finger 2)
- PTEN (phosphatase and tensin homolog)
- HNRNPA1 (heterogeneous nuclear ribonucleoprotein A1)
- NCOR2 (nuclear receptor corepressor 2)
- PPP6R3 (protein phosphatase 6 regulatory subunit 3)
- MYCN (MYCN proto-oncogene, bHLH transcription factor)
- DDX17 (DEAD-box helicase 17)
- APP (amyloid beta precursor protein)
- MEIS2 (Meis homeobox 2)
- KMT2C (lysine methyltransferase 2C)
- PTK2 (protein tyrosine kinase 2)
- CNOT1 (CCR4-NOT transcription complex subunit 1)
- LIMCH1 (LIM and calponin homology domains 1)
- PPP2R2A (protein phosphatase 2 regulatory subunit Balpha)
- EIF4B (eukaryotic translation initiation factor 4B)
- HSPA8 (heat shock protein family A (Hsp70) member 8)
- AKT3 (AKT serine/threonine kinase 3)
- ANTXR1 (ANTXR cell adhesion molecule 1)
- TNKS (tankyrase)
- PLEC (plectin)
- MDM2 (MDM2 proto-oncogene)
- ARHGEF12 (Rho guanine nucleotide exchange factor 12)
- WDR43 (WD repeat domain 43)
- CTNNB1 (catenin beta 1)
- KIRREL1 (kirre like nephrin family adhesion molecule 1)
- PFKFB4 (6-phosphofructo-2-kinase/fructose-2,6-biphosphatase 4)
- ZNF292 (zinc finger protein 292)
- NCKAP1 (NCK associated protein 1)
- NONO (non-POU domain containing octamer binding)
- DHX9 (DExH-box helicase 9)
- SRSF1 (serine and arginine rich splicing factor 1)
- FMN1 (formin 1)
- HNRNPA2B1 (heterogeneous nuclear ribonucleoprotein A2/B1)
- XPO1 (exportin 1)
- MSI2 (musashi RNA binding protein 2)
- KCTD3 (potassium channel tetramerization domain containing 3)
- CLTC (clathrin heavy chain)
- EWSR1 (EWS RNA binding protein 1)
- RPTOR (regulatory associated protein of MTOR complex 1)
- DHX15 (DEAH-box helicase 15)
- BIRC6 (baculoviral IAP repeat containing 6)
- LAMC1 (laminin subunit gamma 1)
- USP36 (ubiquitin specific peptidase 36)
- NDRG1 (N-myc downstream regulated 1)
- SETD2 (SET domain containing 2, histone lysine methyltransferase)
- DIP2C (DIP2 acetate--CoA ligase C (putative))
- AUH (AU RNA binding methylglutaconyl-CoA hydratase)
- IGF1R (insulin like growth factor 1 receptor)
- SMYD3 (SET and MYND domain containing 3)
- COL18A1 (collagen type XVIII alpha 1 chain)
- TLE4 (TLE family member 4, transcriptional corepressor)
- SREBF2 (sterol regulatory element binding transcription factor 2)
- PDGFRB (platelet derived growth factor receptor beta)
- PELI1 (pellino E3 ubiquitin protein ligase 1)
- CEMIP (cell migration inducing hyaluronidase 1)
- SSBP2 (single stranded DNA binding protein 2)
- SPAG9 (sperm associated antigen 9)
- NBAS (NBAS subunit of NRZ tethering complex)
- KAT6A (lysine acetyltransferase 6A)
- RUNX1 (RUNX family transcription factor 1)
- DDR2 (discoidin domain receptor tyrosine kinase 2)
- BHLHE40 (basic helix-loop-helix family member e40)
- DDX42 (DEAD-box helicase 42)
- HNRNPU (heterogeneous nuclear ribonucleoprotein U)

Decreased expression (100):
- GAPDH (glyceraldehyde-3-phosphate dehydrogenase)
- DDX1 (DEAD-box helicase 1)
- IGF2 (insulin like growth factor 2)
- VIM (vimentin)
- PTMA (prothymosin alpha)
- RPS6 (ribosomal protein S6)
- RPLP1 (ribosomal protein lateral stalk subunit P1)
- RPL35A (ribosomal protein L35a)
- RPL23 (ribosomal protein L23)
- RPS24 (ribosomal protein S24)
- LSAMP (limbic system associated membrane protein)
- TPT1 (tumor protein, translationally-controlled 1)
- TMSB10 (thymosin beta 10)
- RPL19 (ribosomal protein L19)
- RPL34 (ribosomal protein L34)
- NALF1 (NALCN channel auxiliary factor 1)
- PTPRD (protein tyrosine phosphatase receptor type D)
- FTL (ferritin light chain)
- AKAP12 (A-kinase anchoring protein 12)
- RPL26 (ribosomal protein L26)
- RPS19 (ribosomal protein S19)
- NUCKS1 (nuclear casein kinase and cyclin dependent kinase substrate 1)
- HSP90B1 (heat shock protein 90 beta family member 1)
- RPL31 (ribosomal protein L31)
- HSP90AB1 (heat shock protein 90 alpha family class B member 1)
- TOMM20 (translocase of outer mitochondrial membrane 20)
- GNAS (GNAS complex locus)
- RPS3 (ribosomal protein S3)
- EIF1 (eukaryotic translation initiation factor 1)
- IFI16 (interferon gamma inducible protein 16)
- RPL12 (ribosomal protein L12)
- RPS12 (ribosomal protein S12)
- SYT1 (synaptotagmin 1)
- BICD1 (BICD cargo adaptor 1)
- RPS8 (ribosomal protein S8)
- VCL (vinculin)
- RPL32 (ribosomal protein L32)
- BMPR2 (bone morphogenetic protein receptor type 2)
- CRH (corticotropin releasing hormone)
- RPS14 (ribosomal protein S14)
- HSP90AA1 (heat shock protein 90 alpha family class A member 1)
- ACTG1 (actin gamma 1)
- S100A9 (S100 calcium binding protein A9)
- RPS16 (ribosomal protein S16)
- B2M (beta-2-microglobulin)
- IER3 (immediate early response 3)
- HILPDA (hypoxia inducible lipid droplet associated)
- RPL36 (ribosomal protein L36)
- RHOBTB3 (Rho related BTB domain containing 3)
- RPS25 (ribosomal protein S25)
- ZNF804A (zinc finger protein 804A)
- RPS23 (ribosomal protein S23)
- SLITRK6 (SLIT and NTRK like family member 6)
- KTN1 (kinectin 1)
- PABPC1 (poly(A) binding protein cytoplasmic 1)
- COL1A1 (collagen type I alpha 1 chain)
- RPS5 (ribosomal protein S5)
- RPLP0 (ribosomal protein lateral stalk subunit P0)
- RPL7A (ribosomal protein L7a)
- SOX4 (SRY-box transcription factor 4)
- KPNB1 (karyopherin subunit beta 1)
- TPM4 (tropomyosin 4)
- RPL28 (ribosomal protein L28)
- RPL9 (ribosomal protein L9)
- RPS11 (ribosomal protein S11)
- RPS29 (ribosomal protein S29)
- SCD (stearoyl-CoA desaturase)
- DSTN (destrin, actin depolymerizing factor)
- RPS27 (ribosomal protein S27)
- SPARC (secreted protein acidic and cysteine rich)
- RPL37 (ribosomal protein L37)
- RSL1D1 (ribosomal L1 domain containing 1)
- DCAF7 (DDB1 and CUL4 associated factor 7)
- DLC1 (DLC1 Rho GTPase activating protein)
- LOC102724023 (glutamine amidotransferase class 1 domain containing 3B)
- IGFBP3 (insulin like growth factor binding protein 3)
- PFN1 (profilin 1)
- LDHB (lactate dehydrogenase B)
- HSPA5 (heat shock protein family A (Hsp70) member 5)
- SP100 (SP100 nuclear body protein)
- CCND1 (cyclin D1)
- VDAC1 (voltage dependent anion channel 1)
- GREM2 (gremlin 2, DAN family BMP antagonist)
- SERF2 (small EDRK-rich factor 2)
- RPL11 (ribosomal protein L11)
- BCAS3 (BCAS3 microtubule associated cell migration factor)
- BPTF (bromodomain PHD finger transcription factor)
- ASTN2 (astrotactin 2)
- S100A6 (S100 calcium binding protein A6)
- SLC38A2 (solute carrier family 38 member 2)
- RPS17 (ribosomal protein S17)
- LMAN1 (lectin, mannose binding 1)
- KHDRBS1 (KH RNA binding domain containing, signal transduction associated 1)
- RPL27 (ribosomal protein L27)
- NCAM2 (neural cell adhesion molecule 2)
- ASPH (aspartate beta-hydroxylase)
- COL3A1 (collagen type III alpha 1 chain)
- RPLP2 (ribosomal protein lateral stalk subunit P2)
- LGALS1 (galectin 1)
- PARP14 (poly(ADP-ribose) polymerase family member 14)

Gene list: Ferulic acid_CHP-212
Ferulic acid perturbation in CHP-212 cell line (Tahoe Therapeutics)
